CRCGN012_HEPG2_24H:A16
Homo sapiens, Harmonizome dataset Carcinogenome Chemical Perturbation Carcinogenicity Signatures

3-chloro-p-toluidine 5.05 um perturbation at 24 h in HEPG2 (Carcinogenome)

Set type: small molecule perturbation
Association: gene-small molecule perturbation associations by differential expression of gene following small molecule perturbation
Measurement: gene expression by L1000 assay

Increased expression (26):
ABCC5, CHN1, KCNK1, TIAM1, ATP11B, NUDT9, ANO1, CCL2, LCN2, P4HTM, PRKCH, CXCL2, STIMATE, INSIG1, GATA3, NSDHL, KLHL21, EVL, DYNLT3, NUP85, SNAP25, SYNGR3, CHMP6, GPATCH8, SATB1,
SLC25A46

Decreased expression (16):
CDC20, TSEN2, TUBB6, SLC7A5, ST6GALNAC2, CCNB2, TRIB3, CNDP2, ZMIZ1, VDAC1, TSPAN4, BDH1, BCL7B, CEP83, SPEF1, RPS4Y1
